# ATL3

Organism: Homo sapiens
Source: Harmonizome dataset CM4AI KOLF21J CRISPRi Gene Perturbation Atlas
Set type: gene perturbation
Association: gene-gene perturbation associations by differential expression of gene A following perturbation of gene B
Measurement: gene expression by RNA-seq

atlastin GTPase 3. This gene encodes a member of a family of dynamin-like, integral membrane GTPases. The encoded protein is required for the proper formation of the network of interconnected tubules of the endoplasmic reticulum. Mutations in this gene may be associated with hereditary sensory neuropathy type IF. Alternatively spliced transcript variants that encode distinct isoforms have been described. [provided by RefSeq, Feb 2014] (NCBI Entrez Gene Database, 25923)

Increased expression (200):
PCDHGB1, CD300LF, SRGN, MLN, TAS2R5, SLC22A16, TNS4, MOV10L1, GYPB, CACNG1, CHRM4, RASAL3, AOC1, TMPPE, APOL6, GSDMA, OIT3, LRCOL1, CNGB1, IRX4, NLRP3, CELF3, TRIM77, RXFP2, CEP295NL,
GPR22, KRT20, GABRA4, KNG1, SLC30A4, OR51G2, GRIA2, OR2J2, NCKAP1L, PTGS1, OXT, TREML1, HBZ, SPINK14, S100A5, HSD3B1, DRGX, RLN3, CRX, CD69, MS4A18, GNAT3, NOTUM, BSX, ERAP2,
GPR52, ABCB11, GATA2, OR1C1, NEURL3, ABCC12, SPRR2A, GBP6, CAVIN2, CFAP65, PYDC5, PMIS2, CCN6, CABCOCO1, DUSP29, CBY2, ETDB, CPHXL, TIMD4, OPN5, SACK1C, ASB15, ALB, SPANXB1, CFHR3,
CFHR4, HNF4A, P2RY6, GRXCR1, PTTG2, PANX3, FCER2, TMCO2, GOLGA7B, APOBEC4, SLC12A3, IL1RN, C20orf204, OR52N5, SCML4, SMIM23, CLRN3, HSD17B13, CSTA, RFPL1, KCNK4, FNDC9, CFI, TIGIT, HTR2A,
EMP1, HSF4, SPRN, KLF2, TRIM50, WNT7A, TEX26, GAS2L2, OSR1, SLN, PGR, CTSE, NR5A1, DEFA5, CRYBA1, TBX1, SAMD5, SVOP, FSHR, KCNN4, ACSM5, FITM1, KCNK18, ST18, TMPRSS15,
APOL3, ATP6V0D2, PPY, IRX5, HEPACAM, DSPP, CLNK, ZNF648, GLT6D1, CEACAM20, TMEM88, TECRL, ANKRD2, MS4A12, CFB, SNTN, OAF, CCDC127, IRAK3, HNRNPL, DCDC2B, RAE1, RAVER1, GNG3, GFM2,
GATAD1, SMURF1, BCL2L14, NFATC1, MTMR12, AARS2, ELOB, ACADL, FGF9, FOXD1, ADAMTSL2, FER1L6, KIRREL2, CHMP2B, MEX3D, CHD4, TTC28, C1QBP, TWIST1, CSNK1G1, ZNF333, ALOX15B, FIGNL2, CITED1, NHSL1,
CCND1, RWDD1, GUSB, NEK9, RNASE9, FAM3C, MAGED2, ZNF606, GMPR, SPR, C8orf88, CSAD, NEU1, ZNF223, PTMA, KLHDC10, XRCC5, CILP2, SNX3, PNPLA3, AGTRAP, MED24, NUDCD1, TRAPPC12, HAUS2

Decreased expression (96):
- G0S2 (G0/G1 switch 2)
- B3GNT8 (UDP-GlcNAc:betaGal beta-1,3-N-acetylglucosaminyltransferase 8)
- SPDYE6 (speedy/RINGO cell cycle regulator family member E6)
- ADGRG1 (adhesion G protein-coupled receptor G1)
- TRAPPC9 (trafficking protein particle complex subunit 9)
- PAH (phenylalanine hydroxylase)
- KLLN (killin, p53 regulated DNA replication inhibitor)
- ZNF804A (zinc finger protein 804A)
- NR4A3 (nuclear receptor subfamily 4 group A member 3)
- TLDC2 (TBC/LysM-associated domain containing 2)
- SLC22A13 (solute carrier family 22 member 13)
- SLC7A4 (solute carrier family 7 member 4)
- PRRX1 (paired related homeobox 1)
- CIROZ (ciliated left-right organizer protein containing ZP-N domains)
- SH2D6 (SH2 domain containing 6)
- STPG3 (sperm-tail PG-rich repeat containing 3)
- MGAT4D (MGAT4 family member D)
- SYT15 (synaptotagmin 15)
- MTMR11 (myotubularin related protein 11)
- CNTFR (ciliary neurotrophic factor receptor)
- KLRF1 (killer cell lectin like receptor F1)
- TSSK4 (testis specific serine kinase 4)
- SLC46A2 (solute carrier family 46 member 2)
- IL5RA (interleukin 5 receptor subunit alpha)
- RPA4 (replication protein A4)
- NPFFR1 (neuropeptide FF receptor 1)
- TIGD3 (tigger transposable element derived 3)
- EFCAB3 (EF-hand calcium binding domain 3)
- C11orf16 (chromosome 11 open reading frame 16)
- CD27 (CD27 molecule)
- B4GALNT1 (beta-1,4-N-acetyl-galactosaminyltransferase 1)
- AGAP2 (ArfGAP with GTPase domain, ankyrin repeat and PH domain 2)
- KCNV1 (potassium voltage-gated channel modifier subfamily V member 1)
- POF1B (POF1B actin binding protein)
- TBC1D10C (TBC1 domain family member 10C)
- PLAAT5 (phospholipase A and acyltransferase 5)
- DKK2 (dickkopf Wnt signaling pathway inhibitor 2)
- TSLIG3B (tRNA splicing ligase complex subunit 3B)
- SAXO5 (stabilizer of axonemal microtubules 5)
- LRRC7 (leucine rich repeat containing 7)
- PCSK1 (proprotein convertase subtilisin/kexin type 1)
- ZFP36 (ZFP36 zinc finger CCCH-type)
- SERPINB1 (serpin family B member 1)
- CNGB3 (cyclic nucleotide gated channel subunit beta 3)
- HLA-DRB1 (major histocompatibility complex, class II, DR beta 1)
- WSB1 (WD repeat and SOCS box containing 1)
- MRPL50 (mitochondrial ribosomal protein L50)
- RBFOX3 (RNA binding fox-1 homolog 3)
- SPEF2 (sperm flagellar and cilia associated 2)
- NPIPA6 (nuclear pore complex interacting protein family, member A6)
- POLR1C (RNA polymerase I and III subunit C)
- ADGRD2 (adhesion G protein-coupled receptor D2)
- CDHR3 (cadherin related family member 3)
- L1TD1 (LINE1 type transposase domain containing 1)
- CTNND2 (catenin delta 2)
- NKAIN2 (sodium/potassium transporting ATPase interacting 2)
- TFB2M (transcription factor B2, mitochondrial)
- ZNF2 (zinc finger protein 2)
- FBRS (fibrosin)
- DGAT1 (diacylglycerol O-acyltransferase 1)
- PKN1 (protein kinase N1)
- NUDT16L1 (nudix hydrolase 16 like 1)
- SLC8A2 (solute carrier family 8 member A2)
- CDH1 (cadherin 1)
- NHLRC1 (NHL repeat containing E3 ubiquitin protein ligase 1)
- WNT9B (Wnt family member 9B)
- GPR34 (G protein-coupled receptor 34)
- THEM6 (thioesterase superfamily member 6)
- AFAP1L2 (actin filament associated protein 1 like 2)
- SLC9A8 (solute carrier family 9 member A8)
- HIPK3 (homeodomain interacting protein kinase 3)
- OGDH (oxoglutarate dehydrogenase)
- ZNF396 (zinc finger protein 396)
- RASD1 (ras related dexamethasone induced 1)
- SPRR2F (small proline rich protein 2F)
- TMEM176A (transmembrane protein 176A)
- C19orf53 (chromosome 19 open reading frame 53)
- KCNJ8 (potassium inwardly rectifying channel subfamily J member 8)
- SLC5A8 (solute carrier family 5 member 8)
- STK40 (serine/threonine kinase 40)
- TACC1 (transforming acidic coiled-coil containing protein 1)
- PNMA1 (PNMA family member 1)
- CLMB (calcimembrin)
- RAB3B (RAB3B, member RAS oncogene family)
- ERBB2 (erb-b2 receptor tyrosine kinase 2)
- CA1 (carbonic anhydrase 1)
- SOX21 (SRY-box transcription factor 21)
- THOC6 (THO complex subunit 6)
- AOAH (acyloxyacyl hydrolase)
- TUBGCP3 (tubulin gamma complex component 3)
- HDAC4 (histone deacetylase 4)
- LATS2 (large tumor suppressor kinase 2)
- TFPI2 (tissue factor pathway inhibitor 2)
- SH3RF3 (SH3 domain containing ring finger 3)
- PHKB (phosphorylase kinase regulatory subunit beta)
- MSR1 (macrophage scavenger receptor 1)
